Organism: Homo sapiens
Source: Harmonizome dataset CM4AI KOLF21J CRISPRi Gene Perturbation Atlas
Set type: gene perturbation
Association: gene-gene perturbation associations by differential expression of gene A following perturbation of gene B
Measurement: gene expression by RNA-seq

Increased expression (282):
CFAP70, SOX18, ECEL1, NOD2, TNFSF14, ADTRP, SLC25A45, GJA10, CSTL1, PTH2, BMP8B, FAM90A1, LILRB3, ASB17, ZNF662, PRSS41, MUC6, PDE6C, NECAB2, NR1H4, SLC6A2, AKR7L, COLEC10, MS4A4A, IZUMO3,
SERPINA11, CELF3, CD200R1L, PRELP, TRIM17, ASB12, TUBB8, ATOH7, TRPC5OS, MYO1G, HLA-DPA1, TMC2, KLLN, OR2B11, CSNK2A3, MPP2, INTS1, LOC105378220, ITIH2, ABCA4, B3GNT6, CRYGA, S100A1, GRIA2, DIRAS3,
KCNMB1, TAL2, RFPL2, BRINP3, FAM221B, SUSD2, BIRC3, C3orf22, OR1L4, DPPA3, OC90, SLC22A9, AGTR1, SPMIP11, PNLIPRP2, PNLIPRP1, ZG16, MGAT4D, OR51E1, TBC1D3L, SLC2A2, TREX2, TMEM40, ASB4, GCSAM,
LOC124906892, CSAG3, ARVCF, LRRC75A, FMC1, CIMIP4, STRIT1, ANKRD42-DT, CCDC194, H4C14, H3-7, SERTM2, ARMH2, MAJIN, CBY2, DEFB131B, CATSPERZ, PMIS2, MROH5, CCDC42, OR6C1, MAP1LC3C, SVEP1, RLBP1, GPALPP1,
RAET1E, SYCP2, GPR6, NTRK2, GJA5, SIX2, SIX6, HRH1, MAL, AXDND1, ZNF777, ACE2, ROPN1, PNPLA1, HAL, VCX3A, BARX1, CACNG2, GJD3, ARMS2, APOBEC1, SLAMF6, MIA, MYH13, RNF17,
HTR2B, SLC6A15, AKNAD1, TMED6, ARG1, CYS1, RPS25, TECPR1, FOXE3, AGXT2, MUC19, DHH, KISS1, CYP26B1, VPS29, QNG1, C11orf91, STAB1, NGF, TIGIT, MBOAT4, TFAP2A, SPTBN5, GNA15, RSAD2,
TCEA3, SYN2, CST4, UBQLNL, KLHL6, RGCC, LRRK2, KLK12, SLC25A34, IGIP, ADAP1, FAIM2, SERPINB5, GAS2L2, PPP1R27, WNT2, FKBP1C, C1orf185, GOLGA8N, GSDMC, UPK2, TRIM7, GPHA2, SOS2, KLK5,
PTPN20, MESP1, ITGB3, ANKRD53, FCRLB, SYNGR4, INSM1, CTSS, PRTN3, SOSTDC1, SCN1A, BCL2L15, ITGAL, ESAM, SLC22A6, SLX1A, CYP3A43, SLC34A3, GRAPL, ZBED6, CD86, CD80, TRPM5, NAT16, CLCA1,
KCNK15, CHRM1, SFN, DNAH8, RP1, SPTSSA, GPAT2, TDO2, ALDH8A1, RNASE6, BTBD19, PRSS23, EN2, TMEM184A, CYGB, WFDC11, GALP, NPC1L1, VTCN1, STMND1, ENTPD8, SCGB1A1, CHRFAM7A, IPO8, KRT17,
KIF4B, OR13A1, FAM47C, LST1, NUTM2A, SLC4A10, NAPG, SKIDA1, SLC66A1, SLC10A6, RHNO1, NDUFA11, TASOR, AMN1, SEMA3A, SCRG1, SAMD15, PODNL1, PPM1M, GTF3C1, KLF8, FBXO43, ARL5A, GRM8, CLOCK,
WNT2B, EAF2, CYP2S1, ZNF385B, PDLIM7, PPFIA2, ZNF607, RIMS2, SAXO4, CHD2, RASA2, EIF2B2, PNPLA6, EPHB6, MTG2, EPS8L1, SERHL2, D2HGDH, ANKH, COX19, EFNA3, IFNAR1, ABCB7, MICAL1, C12orf76,
CARD11, UBTD2, TCHP, OSBPL3, EIF4E, HAGH, MEAK7

Decreased expression (121):
- SGK2 (serum/glucocorticoid regulated kinase 2)
- LACTB2 (lactamase beta 2)
- FSBP (fibrinogen silencer binding protein)
- TOR3A (torsin family 3 member A)
- LYSMD2 (LysM domain containing 2)
- CEBPG (CCAAT enhancer binding protein gamma)
- MDP1 (magnesium dependent phosphatase 1)
- ALK (ALK receptor tyrosine kinase)
- LNX2 (ligand of numb-protein X 2)
- DTWD2 (DTW motif tRNA-uridine aminocarboxypropyltransferase 2)
- INCENP (inner centromere protein)
- FDXR (ferredoxin reductase)
- MLEC (malectin)
- PAPSS1 (3'-phosphoadenosine 5'-phosphosulfate synthase 1)
- DCHS1 (dachsous cadherin-related 1)
- TMBIM4 (transmembrane BAX inhibitor motif containing 4)
- PDAP1 (PDGFA associated protein 1)
- APOBEC3G (apolipoprotein B mRNA editing enzyme catalytic subunit 3G)
- AMT (aminomethyltransferase)
- NOTCH1 (notch receptor 1)
- COMMD9 (COMM domain containing 9)
- IP6K2 (inositol hexakisphosphate kinase 2)
- EEIG2 (EEIG family member 2)
- C1orf202 (chromosome 1 open reading frame 202)
- MTCH1 (mitochondrial carrier 1)
- PALLD (palladin, cytoskeletal associated protein)
- NOL10 (nucleolar protein 10)
- ABHD12B (abhydrolase domain containing 12B)
- PPIA (peptidylprolyl isomerase A)
- CIC (capicua transcriptional repressor)
- LIPT2-AS1 (LIPT2 antisense RNA 1)
- MMP21 (matrix metallopeptidase 21)
- NPNT (nephronectin)
- TNFSF9 (TNF superfamily member 9)
- ZSCAN31 (zinc finger and SCAN domain containing 31)
- CAPRIN2 (caprin family member 2)
- ACRBP (acrosin binding protein)
- VCX3B (variable charge X-linked 3B)
- IL17D (interleukin 17D)
- KIAA2012 (KIAA2012)
- TMPRSS11E (transmembrane serine protease 11E)
- KRT86 (keratin 86)
- STAR (steroidogenic acute regulatory protein)
- SP140 (SP140 nuclear body protein)
- TOMM20L (translocase of outer mitochondrial membrane 20 like)
- BZW2 (basic leucine zipper and W2 domains 2)
- SIM1 (SIM bHLH transcription factor 1)
- MATCAP2 (microtubule associated tyrosine carboxypeptidase 2)
- WFDC13 (WAP four-disulfide core domain 13)
- ANKRD61 (ankyrin repeat domain 61)
- TMEM204 (transmembrane protein 204)
- KCNK7 (potassium two pore domain channel subfamily K member 7)
- CPO (carboxypeptidase O)
- PPEF1 (protein phosphatase with EF-hand domain 1)
- SCUBE2 (signal peptide, CUB domain and EGF like domain containing 2)
- CYP2J2 (cytochrome P450 family 2 subfamily J member 2)
- CHAD (chondroadherin)
- TMPPE (transmembrane protein with metallophosphoesterase domain)
- POFUT2 (protein O-fucosyltransferase 2)
- SALL2 (spalt like transcription factor 2)
- RBM11 (RNA binding motif protein 11)
- SEMA3D (semaphorin 3D)
- FKBP3 (FKBP prolyl isomerase 3)
- PHYKPL (5-phosphohydroxy-L-lysine phospho-lyase)
- COPS7B (COP9 signalosome subunit 7B)
- ZC3H14 (zinc finger CCCH-type containing 14)
- CAP1 (cyclase associated actin cytoskeleton regulatory protein 1)
- NOLC1 (nucleolar and coiled-body phosphoprotein 1)
- ATP6V1G1 (ATPase H+ transporting V1 subunit G1)
- ELOC (elongin C)
- ADGRD2 (adhesion G protein-coupled receptor D2)
- STAT6 (signal transducer and activator of transcription 6)
- BCLAF3 (BCLAF1 and THRAP3 family member 3)
- CARF (calcium responsive transcription factor)
- DKK3 (dickkopf Wnt signaling pathway inhibitor 3)
- UROS (uroporphyrinogen III synthase)
- TUBB2B (tubulin beta 2B class IIb)
- PFKP (phosphofructokinase, platelet)
- SPRED1 (sprouty related EVH1 domain containing 1)
- SAP30L (SAP30 like)
- ARPC2 (actin related protein 2/3 complex subunit 2)
- RNF167 (ring finger protein 167)
- SNU13 (small nuclear ribonucleoprotein 13)
- LPGAT1 (lysophosphatidylglycerol acyltransferase 1)
- SMARCD3 (SWI/SNF related BAF chromatin remodeling complex subunit D3)
- DPEP3 (dipeptidase 3)
- SEC61B (SEC61 translocon subunit beta)
- POLR3H (RNA polymerase III subunit H)
- TRNAU1AP (tRNA selenocysteine 1 associated protein 1)
- KCP (kielin cysteine rich BMP regulator)
- IQCH (IQ motif containing H)
- NR4A2 (nuclear receptor subfamily 4 group A member 2)
- NDUFA5 (NADH:ubiquinone oxidoreductase subunit A5)
- MAD2L1 (mitotic arrest deficient 2 like 1)
- FIG4 (FIG4 phosphoinositide 5-phosphatase)
- APELA (apelin receptor early endogenous ligand)
- WBP2 (WW domain binding protein 2)
- SGSH (N-sulfoglucosamine sulfohydrolase)
- IKZF1 (IKAROS family zinc finger 1)
- CNIH1 (cornichon family member 1)
- MGA (MAX dimerization protein MGA)
- SELENOV (selenoprotein V)
- PTPRR (protein tyrosine phosphatase receptor type R)
- DNAJC10 (DnaJ heat shock protein family (Hsp40) member C10)
- CNN3 (calponin 3)
- HNRNPA2B1 (heterogeneous nuclear ribonucleoprotein A2/B1)
- ARHGAP8 (Rho GTPase activating protein 8)
- ZNF746 (zinc finger protein 746)
- BRIP1 (BRCA1 interacting DNA helicase 1)
- TYW3 (tRNA-yW synthesizing protein 3 homolog)
- RRP12 (ribosomal RNA processing 12 homolog)
- SAR1A (secretion associated Ras related GTPase 1A)
- WASHC5 (WASH complex subunit 5)
- P3H3 (prolyl 3-hydroxylase 3)
- TMEM243 (transmembrane protein 243)
- TUT1 (terminal uridylyl transferase 1, U6 snRNA-specific)
- MT1F (metallothionein 1F)
- FRG1 (FSHD region gene 1)
- PCDHB15 (protocadherin beta 15)
- NCAPH2 (non-SMC condensin II complex subunit H2)
- SVOPL (SVOP like)

Set: TLX1
T-cell leukemia homeobox 1. This gene encodes a nuclear transcription factor that belongs to the NK-linked or NK-like (NKL) subfamily of homeobox genes. The encoded protein is required for normal development of the spleen during embryogenesis. This protein is also involved in specification of neuronal cell fates. Ectopic expression of this gene due to chromosomal translocations is associated with certain T-cell acute lymphoblastic leukemias. Alternate splicing results in multiple transcript variants. [provided by RefSeq, Sep 2010] (NCBI Entrez Gene Database, 3195)
